Brain Bulk Single-Cell Levels GSE79306 2
Homo sapiens, Enrichr library RNAseq Automatic GEO Signatures Human

Study: GSE79306
Set type: genes differentially expressed between conditions of a GEO RNA-seq study

Up-regulated or higher (250):
SMN2, EFNB1, PLA2G4C, NME1, MYLK, ADAM15, ASB1, ZNF175, AKR1B1, LIMK2, INSYN2B, TGFBI, PLEKHG2, HMGB2, COL13A1, PGF, SH3BP5, POLR2J3, VAV2, TGFB1I1, ZFPM1, CARD11, CTC-429P9.4, MGST2, COL27A1,
KDM1B, KLHL6, APBA1, NOTCH2, SPDL1, KLC1, FHL1, STK33, MGAT5B, DOC2B, DPF1, PASK, RIPK3, ARHGAP11A, SLIT2, JMJD7, SLC2A11, DAGLA, AC129492.1, LAYN, AL513122.1, SPATA13, SACK1D, HABP4, FAM24B,
ANTXR2, KIAA1549, DOCK10, MT2A, PHLDB1, RGS2, KRI1, BTBD8, MANBAL, CDCA8, DSN1, OSGIN1, KRT7, MATN3, TNIP1, PDXK, ZNF598, OAF, LIG1, FLT1, CDKN2C, PTPN18, ZNF185, SEPTIN9, MRPL17,
TUSC3, SHCBP1, LAMA5, ZNF707, STAG3, EXOC3L2, ASCC3, SRR, ST3GAL1, PLK4, DHFR, RAB3B, LIPG, NBPF9, LYN, BAIAP2L1, SH3RF3, NRCAM, DMXL2, FSTL3, TMEM91, NHSL2, TNS3, CTD-3214H19.4, TMPPE,
GALNT6, AC090498.1, PHKG1, MTG2, RAP1GAP2, RP1-130H16.18, DZIP3, PKD1P1, KIFC1, FAM107A, BCOR, RP4-706A16.3, ETV4, ASF1B, NOTCH4, ZNF177, GFPT2, RP11-756P10.3, ALS2CL, PRR11, PLEKHG1, CREG2, TRIO, PLAT, SMC5,
DLGAP5, FOXF1, AFAP1L1, INPP5F, NUAK1, PITPNM2, ITGBL1, RP11-291L22.9, FERMT3, PIMREG, CADM3, LHX6, GSN, SLC6A6, LRRC4, CDKN1A, TSSC2, DOK4, ZNG1C, SMG1P3, CCDC180, HNRNPA1P10, FRMD8, PALD1, CCDC69,
MMP1, PRC1, BIVM-ERCC5, TROAP, USP49, SYNE1, ESM1, TUBB3, MICAL2, ZBTB40, CBX2, CCDC14, CTC-360G5.8, AL022067.1, SNX11, TPH2, CDK1, POC1A, TRBC2, DPF3, LAPTM5, SH3PXD2A, LYSMD4, S100A6, MLLT11,
STC1, EML2, CLSPN, RACGAP1, CMBL, ACADSB, SLC2A6, KIFC3, TDP1, AC004813.1, SBNO2, SDC3, U2AF1, ATF3, SGK1, ENC1, TUBB2A, MAFF, CCDC68, SYNJ2, ZRANB3, TNK2, CD82, MYO1E, CNTLN,
ZNF92, LPIN3, NEDD9, ZCCHC18, LGALS1, PLXND1, HRNR, BCL6B, NCOR2, HIPK2, SOX13, LIN37, EXOC3L1, LY75, RP11-2C24.9, AGAP4, SRGAP2D, NEGR1, ZNF789, HMGN4, PCDH1, IGFBP6, IFI27L2, IL33R, N4BP3,
SULT1A1, EEF1A1P14, PRPF38B, PMP22, TACC2, EMP1, TFPI2, TRPV2, CCRL2, TCHP, PKD1, KIF2C, OGG1, RP11-47I22.4, PLXNA1, AS3MT, MYEOV, ETFB, SAPCD1, CH17-258A22.4, TCF7L1, CCDC24, GIMAP5, MOBP, GVINP1

Down-regulated or lower (250):
TMEM135, TPD52, BBS10, HERC2P2, COL8A1, WWTR1, URGCP-MRPS24, ABCA8, OSMR, DNAJC6, JPH3, FOXO1, FKBP1C, PCDHGA10, EFEMP1, ENTPD1, TCEAL1, ACKR4, CD302, ZNF747, LEPR, CLEC14A, ABHD16A, ARL4A, RUNX1T1,
SEMA6A, AK5, NIPAL2, GRIK5, CRELD1, MTUS1, EPHA4, TSPAN5, TRIB2, ERP44, LRRC37A16P, ERCC4, NSMCE4A, AL513122.2, NOXA1, ERMP1, FNBP1, PDE3A, USP38, LDB2, CPT1B, WSCD1, DUSP1, PWP2, LAP3,
RP11-572P18.1, SARS2, B4GALT5, DUSP19, RNF145, COMMD3-BMI1, SLC40A1, CALHM5, EPB41L1, A4GALT, KCTD12, AZI2, MDFIC, TMTC1, RFTN1, WASF3, FOXC1, SIX4, NPR1, PDGFRL, EPAS1, CH507-9B2.9, DGCR6, FAM89A, IL17D,
SCARA3, LTA4H, SOX18, TNFRSF11A, CGREF1, ADM, MAL2, PCDH17, AP003419.11, AGFG2, PKDCC, ZNF467, CPE, RP11-544O24.2, SLC35A1, TTC21B, SORT1, CAPZA2, NEDD8-MDP1, EXOC6, ARFGAP3, KAT7, STAT1, FBLN2, ADGRA2,
PSENEN, STEAP2, FOXN3, ANP32A, AMFR, ASAH1, AIF1L, MLLT3, EIF3F, DACH1, LRRC32, POFUT4, KLF15, ZNF613, TM4SF1, TMCC3, MTMR10, AHR, NOMO2, YAP1, OCLN, FRY, RAB43, ZNF771, IL6ST,
TIPARP, BSCL2, TNFSF10, PRICKLE1, IER3, EIF4A2, ZNF770, CASP10, PCDH10, CCL14, ADGRG6, STX3, SECISBP2L, BCL2L11, SMCO4, HERC2P9, MYRIP, CTSF, MAGI1, HSBP1L1, METTL25, GLMN, RAPGEF4, RP11-73M18.2, TACSTD2,
XPA, ALG5, LRIG3, B4GALT3, LAPTM4B, ATP5F1EP2, UBE2E2, ACE, NUCB2, SLC25A30, CCDC80, GDF3, COLEC12, ATP2B1, ERO1B, CLU, RP11-134F2.8, CYYR1, IER3IP1, PRXL2A, IL33, COL1A2, RPL7P9, ZNF641, SNAPC1,
CYBRD1, EHD3, GNG11, MMRN1, TP53INP1, DNAJC30, LOC102724594, ABCA6, ALDH1A1, BMP6, ARHGEF6, ZNF503, CAMK2D, DNAJC12, PIM3, ELK3, CD36, PLSCR1, AQP1, TGFBR3, PNRC1, GASK1B, TFPI, FOXP1, GUSBP9,
NXN, B3GNT9, IRS2, CAVIN2, CEMP1, SATB1, LCORL, SPRY2, CD34, FGF2, RAB11FIP1, NMRK1, HOXB7, UBL3, C7orf25, SARAF, SOCS2, SGCE, APCDD1L, NRN1, BMP4, SLC10A7, FAM43A, CPLX1, IDUA,
POSTN, ANKRD46, KCNJ16, CPT1A, DNAJB4, BAMBI, ADAT1, STEAP1, ENDOD1, GIPC2, PIK3CA, STON1, GPR137C, CFH, RP11-514P8.7, BMX, MLYCD, PRKCH, KDSR, STOM, GOLPH3, RFK, CNTNAP3B, ZNF652, CH17-296N19.1
